Organism: Homo sapiens
Source: Enrichr library LINCS L1000 Chem Pert
Set type: genes differentially expressed after treatment with a drug or compound
Resource: https://clue.io/

Up-regulated or higher (17):
ACO2, ALDH7A1, APMAP, APOOL, ARHGAP25, ASPN, C6orf62, CDKN1B, CENPS, EHD1, ERG, ETV5, ICAM1, MIF, NOP14-AS1, SRCAP, ZNF821

Down-regulated or lower (21):
- KIF18B (kinesin family member 18B)
- IPO9 (importin 9)
- AIF1 (allograft inflammatory factor 1)
- ARMH3 (armadillo like helical domain containing 3)
- CPD (carboxypeptidase D)
- IKBKE (inhibitor of nuclear factor kappa B kinase subunit epsilon)
- CBX8 (chromobox 8)
- ARSD (arylsulfatase D)
- CYLD (CYLD lysine 63 deubiquitinase)
- CTNNA1 (catenin alpha 1)
- HAVCR1 (hepatitis A virus cellular receptor 1)
- CBLL1 (Cbl proto-oncogene like 1)
- JPT2 (Jupiter microtubule associated homolog 2)
- SMYD3 (SET and MYND domain containing 3)
- FBXO9 (F-box protein 9)
- AMDHD2 (amidohydrolase domain containing 2)
- CEP76 (centrosomal protein 76)
- FOXC2 (forkhead box C2)
- ATP6V0A1 (ATPase H+ transporting V0 subunit a1)
- CRELD1 (CRELD disulfide isomerase 1)
- BTN2A2 (butyrophilin subfamily 2 member A2)

Gene set: CPC008 A375 6H-ncgc00182913-03-10.0
